Regulation Of Intrinsic Membrane Properties And Excitability Of Striatopallidal Medium Spiny Neurons In HD CHDI112
Homo sapiens, Enrichr library HDSigDB Human 2021

Set type: gene signatures collected for Huntington's disease research
Resource: https://www.hdinhd.org/

Genes (78):
PPP3CC, DRD2, PRKCA, GNG12, PRKCD, PDE9A, GUCY1B1, GNAI3, GNG10, GNA11, CALM2, PRKD1, GNAO1, PRKCH, KCNJ9, KCNQ2, CALM3, PDE10A, SHANK1, PRKD3, PLCB1, PRKCG, ITPR2, GNAI2, GNG3,
GNAQ, CACNA1A, GNB2, HOMER1, GNG7, KCNJ4, GNAZ, PRKCQ, KCNJ6, GNG5, PPP3CB, GNG4, GNB3, KCNJ5, GNAI1, SHANK3, GNB4, SCN1A, SCN2A, GNG5B, GUCY1A1, ADORA2A, CALM1, PPP3CA, KCNJ3,
SHANK2, CHRM1, GNG13, ITPR3, PRKCI, CACNA1B, PRKCZ, KCNMA1, GNB1, KCNN3, GUCY1A2, GNGT2, GNG2, GUCY1B2, KCND2, CACNA1D, GNG11, GNB5, KCNQ3, PRKCE, GNG8, HOMER2, PRKCB, KCNA2, HOMER3,
PRKD2, GNGT1, ITPR1
